Gene list: BRD-K28656917
Species: Homo sapiens
Database: Harmonizome dataset LINCS L1000 CMAP Chemical Perturbation Consensus Signatures
Set type: small molecule perturbation
Association: gene-small molecule associations by differential expression of gene following small molecule perturbation
Measurement: gene expression by L1000 assay

Increased expression (195):
MANBA, SCPEP1, TMEM255A, PRR13, GSDMB, MYL6, CYLC1, PYCR1, SIGLEC1, IL10RA, IDH1, ASIC3, CRKL, ATP1B2, NARF, NAGK, ZNF480, DGKG, BCO1, COX8A, CIITA, PI4KA, ZNF675, OGA, NAP1L2,
MATCAP2, FUT9, MAOA, SLC6A16, MARS1, PHKA1, AHSA1, CALCOCO2, SMAD5-AS1, ALDH9A1, GCC1, C1QB, MT3, MGST3, VPS45, DLG3, CDK11A, PTGES3, SEMA3E, NAGA, NEU3, TMBIM6, IK, ADCY10, CLEC4M,
MINAR1, RHD, CREG1, CWC25, TTLL7, FAM169A, ASTN1, TRPA1, LYST, GALNS, FOXL2, ATP5F1B, HLA-DMA, SH3BGRL, GRIK2, P3H2, OAZ2, DGKE, PIK3R3, BRINP3, NOSIP, SPINK4, TRIM36, MRNIP, NUPR1,
HDAC1, ARHGAP25, NRIP3, NECAP2, MBD4, ANKRD13C-DT, QSOX1, ARL6IP1, PEX11A, STAB2, GAS6, OAZ3, OR7E24, PIAS1, DNMT1, ASB4, ZBTB6, CTSA, MKRN1, TUBG2, ATP6V1E1, CDK5, BSCL2, SMG7-AS1, POM121L9P,
FIG4, SPATA6L, BLVRB, GABRB1, CDCA8, KIF20A, SCUBE3, GSTK1, PHOX2A, HRH4, IFNA14, XPNPEP3, ATP6V1F, SUGP1, SDHAP1, PPM1E, ACO1, CYLD, NRDE2, ARHGEF26, OS9, VAMP3, UFD1, POLR1HASP, OCEL1,
SERP1, GNAT3, SDHA, POLR2A, GPD2, TMSB15A, BSDC1, BLCAP, DHX16, ZNF394, EIF2AK2, ZNF280A, ZNF223, MICALL2, FYB1, ZNF227, PTPRH, RHPN1-AS1, FOXO4, TSPAN13, SLCO1C1, ATP6V0C, C1QA, CCDC15, PPP6R3,
WRAP73, CCDC121, POU2F3, SLC25A1, LGMN, LAIR1, STYK1, PLEKHB1, ST13, BCAN, CRELD1, CATSPERB, SMIM2, ZNF280B, ATXN7L3B, FBXO38, CBLN1, CTAGE1, P2RY1, NUP62CL, PDE6D, H2BC17, OR2B6, ATP6AP2, STARD3,
CRAT, PLOD1, NRXN3, CLCA1, CEP70, ZNF83, NEK2, FKBPL, EPHX2, IFNA16, DPEP2, NMU, HSPA4L, PACRG, COLEC10, NASP, ELMO2, AVPR2, ATP10D, SEC13

Decreased expression (175):
WDR43 CCN2 IER3 LAMB3 SMAD3 FHL2 SFN ALDH1A3 SEH1L LAMC2 MYC FGFBP1 HPD BYSL LRRC32 IGF1R SRPX2 SLC41A3 F2RL1 LIF DDN TTC27 EPHA2 PUS1 PDGFA
S100A2 CAMKK2 RDH14 WDR3 AHNAK2 PLAU IBA57 ATIC SPRR2B TIMM9 GPX2 PTGIS TRMT61A CCN4 OR10H1 TNFRSF12A NOP14 TM4SF1 RNF126P1 KRT6B CEACAM5 DKK1 GCFC2 SMAD2 DYNLL1
CES1 CLCF1 ANXA3 SLC43A3 SPIDR PPRC1 IRAK1 SOD3 TRIM29 SLC25A32 LMCD1 TIMCC NAB1 RBBP8 SMAD7 PEAK1 SINHCAF RIN1 BHLHE40 IL5RA SPRY2 JADE2 TSPAN14 CAVIN3 SHLD2
EIF2S1 KRT6A PNO1 AIMP2 SLC66A2 TGIF2 HCG9 BICC1 SMYD2 SYNJ2 FASTKD2 B4GALT6 PRELP WNT8B KRT17 SLC20A1 KCMF1 MGAT2 POMT2 SLC35F2 PTRH2 PFAS PXDC1 NRL STRN3
ALG5 TGFB1I1 DUSP6 FNDC3A EGR1 SPRR1A EXOSC2 SEM1 DVL1 PRSS22 NEDD4 RRS1 GSDME NOP16 ERG GUCY1B1 BCL2L1 ENC1 TLCD3A ABCE1 UNC45A TMEM185B FOXA2 GTF2IRD1 PPL
WWTR1 SNUPN SERPINE1 FOSL1 TNFRSF10C CA6 PI3 UBL4A TGM1 PKD2L1 ARAP3 TGFBRAP1 OTOF PKP1 NUDT4 CACNA1S CDC42EP2 SOX9 TCF3 PLXNC1 BABAM2 GJB3 EMP1 GALNT6 PHC2
AP1S2 MICAL2 SYDE1 NTAQ1 MRPS31 BTN2A3P MLH3 ZNHIT6 IL13 FZD1 PAX2 KCNJ15 PTPN9 PTPN3 RFC3 RPH3A TNS4 ZNF202 TSKU SKI DAB1 IL18BP THUMPD2 SH3PXD2A DUSP5
